Organism: Homo sapiens
Source: Enrichr library LINCS L1000 Chem Pert Consensus Sigs
Set type: genes differentially expressed after treatment with a drug or compound
Resource: https://maayanlab.cloud/sigcom-lincs/#/Download

Up-regulated or higher (243):
EMP2, SCN3A, MAOB, COBLL1, SDC2, ENO2, SAV1, HMGCS2, RADX, TP63, ATF3, PCYOX1, FABP5, DMAC2L, THBS2, RHOB, HK2, CXADR, SELE, FLRT3, IQGAP2, PLP2, PLPBP, FDX1, GLUD1,
PAXBP1, EIF1B, PRSS21, LYPLA1, DSP, HSP90AA1, SPRR1B, ZBTB20, TMEM45A, FZD6, FBN1, HACD2, NR3C1, CCN3, DHRS2, SYNJ2, ST3GAL5, RETREG1, PERP, POLR2E, TGFBR3, CYB5A, SLC19A1, BST2, CD9,
SERPINB5, S100A7, CD83, GABARAPL2, KRT5, PRDX4, G0S2, HSD11B1, BEX1, ATP6V0E2, PPIF, GTPBP8, THBD, HMG20B, KRT6B, S100A2, SYBU, BTG3, APOA1, SFTPB, KRT7, LRRC40, GSTT1, ENO1, RDX,
SCGB2A2, RBP4, NAV2, FASN, CCNC, TWIST1, EPS8, ADIPOQ, TF, KLF9, PLK1, ENPP1, CGRRF1, COMP, HIRA, EMP1, MT1M, RTN4, BMP2, APOA2, MAGEA6, TIMP2, ODAM, PRR11, CASP2,
FN1, DFFB, SGCE, NOTCH1, NRP1, SLIT3, MT1F, CLASRP, ACAT2, CHI3L1, BSG, AQP1, AHR, MPC1, CORO1C, LYRM2, GPNMB, ISG15, ANGPTL2, COL11A1, ALCAM, MXRA5, DONSON, HPCAL1, CCL22,
MREG, EIF1AX, IL1RN, GPX4, POGLUT2, CEBPD, HPGD, SPTSSA, STK26, LRRC1, HLF, PDAP1, SLC1A1, MFSD12, ADIRF, ID1, SFN, NDRG1, KIF14, SLCO4A1, TIMP3, GATA3, MXI1, NRN1, TAGLN2,
TOMM34, FSCN1, TKT, PEG10, CCNA2, KRAS, CALU, NTRK2, FOXF2, CPB2, MGAT4B, CDC42, PBK, G6PD, PLXNB1, ASCL1, OAT, RASIP1, ITGBL1, SLC17A5, TSPAN7, MAGEH1, LSP1, CA2, CXCL14,
AHSG, CTTN, KIAA0753, EIF5, HOXC4, SPP1, DLST, CGA, SH3BGRL3, LPL, MAFF, SWAP70, ETS2, AKR1C3, MT1E, PDGFC, CAMK2N1, SLC16A1, ANPEP, SFTPC, RNF128, PLIN1, FOXD1, KRT17, ALDH5A1,
TRAM1, ADM, KRT14, CD34, AK4, ANG, PLIN3, RAD23B, YME1L1, THBS1, LRRC15, ASPH, RAB25, SFTPA2, CA9, MAPK1IP1L, CEP104, ALB, KRT19, MFAP2, MSN, MAGEA3, SLC6A8, UBQLN2, ADK,
FAM162A, ADAM12, CXCL2, FLNB, SLC75A1, CPE, PRMT1, VAPA, ERO1A, PPP2R5E, DNAJA3, TMEM50B, LOX, HEY1, ACKR3, FABP4, TFPI, GPC3

Down-regulated or lower (248):
RBPMS, CUTA, NKG7, GNA14, REEP1, S100A9, GNA11, PRUNE2, CYP2J2, LCN2, RGS5, CP, CCND2, PRKCA, RAB11A, CLC, CD8A, PYCARD, EIF3D, MSRB2, SORBS1, TUFT1, DYSF, RARRES1, YPEL5,
PLAT, CNDP2, AVEN, CDC42EP4, PDLIM3, CYP4B1, MMP10, RPS4Y1, DLK1, FYB1, ITGAV, TBC1D4, ZNF329, MCM6, NRCAM, SLC24A3, TMEM35A, HSPB8, NME4, LMO2, DEFA5, ETV5, VNN2, MUC16, LRIG1,
CALML5, STON1, CHST2, SMPDL3A, JAK1, CFI, DEPTOR, AZGP1, MSLN, CLDN3, ACO2, REG1A, STARD13, ASNS, SLC6A14, IGFBP2, CHL1, GHR, ADGRG2, RTN3, RNASE2, STK17A, TGFB1I1, PBX1, TMEM131L,
S100P, CDH1, PDZK1IP1, GNLY, S100A8, AMACR, SMTN, SERPINB4, PLN, PLA1A, ALDH2, COL5A2, IDO1, XRCC6, FGL2, BSCL2, UCP2, RNF43, OSR2, TNFSF10, PIP5K1B, FCN1, CCL5, HEPH, COL15A1,
MS4A6A, PLPP2, PLAAT3, ZNF217, SNAPC5, PTGER3, SORL1, CTSS, MICALL1, INHBB, TDO2, SLC12A2, SERPINB1, LGR5, TRIB2, IFITM1, GALC, AGTR1, MB, CYBB, AOAH, SLC38A10, CELSR1, TMX4, TSPAN8,
TFPI2, TPM2, LXN, NCK1, ZMYM2, RAMP1, SEMA4C, CYP1B1, CRISP3, CLEC11A, MNDA, RNASE3, VLDLR, WIPI1, SUSD6, MYH11, PLXDC1, RTN2, ABCA12, KLHDC2, ISOC1, NR2F2, PCP4, ITGA4, CTBP2,
UQCRQ, FGF13, MPPED2, CAPN2, MGP, TAC1, PCNA, FBXW7, PNMA8A, PTPRG, TRIP6, PLK2, GZMA, JCHAIN, CFB, ZBTB18, CALB1, KDM5D, ACTG2, POLR1D, ISYNA1, NFE2L3, VIM, NACC2, CREB3L1,
VPS28, SAMHD1, CEACAM5, WT1, DES, IPO13, BASP1, FNBP1, ASS1, ALDH1A1, PDZRN3, SYNM, IL20RA, TNNT1, TST, COL3A1, ALDH1A3, MAP3K5, STC1, PRG2, CNN1, KCNK3, GALNT3, CKB, SLPI,
CTNND1, NEFM, MSMB, CLTA, KRT23, KANK2, LIMK2, ASRGL1, SPRY1, CANT1, SP3, PLAAT4, TGFBI, TPPP3, LBH, MGST2, ME1, OSBPL10, SELENBP1, MEIS1, RGS4, ATXN1, SFRP1, PSMB9, HSPA6,
COL21A1, EIF1AY, TCN1, RAPGEF2, IQSEC1, UBR4, ELF3, LGALS4, AGR2, MOXD1, INAVA, TRIB3, ATP8B4, SCO2, EMILIN1, SERPING1, STUB1, SAMM50, PFKM, CD4, PTPRD, CXCL1, MYB

Gene list: Pipemidic-Acid
